# Captopril_MIA PaCa-2

Organism: Homo sapiens
Source: Harmonizome dataset Tahoe Therapeutics Tahoe 100M Perturbation Atlas
Set type: drug perturbation
Association: gene-drug perturbation associations by differential expression of gene following drug perturbation
Measurement: gene expression by RNA-seq

Captopril perturbation in MIA PaCa-2 cell line (Tahoe Therapeutics)

Increased expression (100):
ERRFI1, SPAG9, PTMA, TM4SF1, CAPRIN2, SLC4A7, EREG, NUP58, MINDY2, BZW1, NFAT5, KLF6, PPP2R2A, TMEM41B, ARRDC3, PUM2, RPS12, ARHGAP5, HIF1A, RPL26, OGA, SERPINB9, ADAM17, ATP13A3, PTP4A2,
NAMPT, TOP1, RAB7A, BCAR3, RPL5, HSPA8, WSB1, HSPA5, CDC73, WAC, RPS8, ETNK1, ARL6IP1, ZFAND3, XPO1, YWHAQ, SBF2, NCKAP1, ZNF292, CSNK1A1, YWHAZ, ARID4B, CAMTA1, GPAT3, RASA2,
QKI, PUM1, JMJD1C, FOXJ3, VCL, MKLN1, PNISR, RAI1, NPM1, FAM13B, ZMYM2, WDR45B, USP12, SEPTIN2, DYRK1A, SQSTM1, DENND5A, FNIP1, B4GALT5, RNF149, BTAF1, ARIH1, CNBP, YME1L1, NAP1L1,
RPL17-C18orf32, TMED2, TOP2A, RAB6A, ABI1, MORC3, DHX15, NPEPPS, MEMO1, PAN3, KIF1B, WDR43, SCAF8, TCEA1, CEP95, PAFAH1B1, ACTR2, PTBP2, RBM39, NEK7, RAB1A, FXR1, PYGB, RAB10, RSRC2

Decreased expression (100):
- TMSB10 (thymosin beta 10)
- MT2A (metallothionein 2A)
- SEMA3A (semaphorin 3A)
- TP63 (tumor protein p63)
- POTEF (POTE ankyrin domain family member F)
- VIM (vimentin)
- EEF2 (eukaryotic translation elongation factor 2)
- GAPDH (glyceraldehyde-3-phosphate dehydrogenase)
- DPYD (dihydropyrimidine dehydrogenase)
- CD44 (CD44 molecule (IN blood group))
- PSD3 (pleckstrin and Sec7 domain containing 3)
- SEMA3C (semaphorin 3C)
- MT1X (metallothionein 1X)
- SRGAP1 (SLIT-ROBO Rho GTPase activating protein 1)
- ZDHHC14 (zDHHC palmitoyltransferase 14)
- FTL (ferritin light chain)
- CFAP299 (cilia and flagella associated protein 299)
- ENO2 (enolase 2)
- LOC112694756 (uncharaterized LOC112694756)
- DLG1 (discs large MAGUK scaffold protein 1)
- ACTG1 (actin gamma 1)
- CADM2 (cell adhesion molecule 2)
- HSP90B1 (heat shock protein 90 beta family member 1)
- RPS19 (ribosomal protein S19)
- IMMP2L (inner mitochondrial membrane peptidase subunit 2)
- CANX (calnexin)
- GPRC5A (G protein-coupled receptor class C group 5 member A)
- RNF213 (ring finger protein 213)
- COL5A2 (collagen type V alpha 2 chain)
- RPL35A (ribosomal protein L35a)
- SCD (stearoyl-CoA desaturase)
- PABPC1 (poly(A) binding protein cytoplasmic 1)
- SRRM2 (serine/arginine repetitive matrix 2)
- PTPRF (protein tyrosine phosphatase receptor type F)
- GBE1 (1,4-alpha-glucan branching enzyme 1)
- RAD51B (RAD51 paralog B)
- AHNAK (AHNAK nucleoprotein)
- SP100 (SP100 nuclear body protein)
- EXOC4 (exocyst complex component 4)
- EHBP1 (EH domain binding protein 1)
- ENO1 (enolase 1)
- PHLDB2 (pleckstrin homology like domain family B member 2)
- EGR1 (early growth response 1)
- SDCCAG8 (SHH signaling and ciliogenesis regulator SDCCAG8)
- DNER (delta/notch like EGF repeat containing)
- SERPINA3 (serpin family A member 3)
- SERPINE1 (serpin family E member 1)
- PKM (pyruvate kinase M1/2)
- UAP1 (UDP-N-acetylglucosamine pyrophosphorylase 1)
- P4HB (prolyl 4-hydroxylase subunit beta)
- EPHA4 (EPH receptor A4)
- TNS3 (tensin 3)
- CMIP (c-Maf inducing protein)
- HLA-B (major histocompatibility complex, class I, B)
- PARP14 (poly(ADP-ribose) polymerase family member 14)
- CDK6 (cyclin dependent kinase 6)
- DDX17 (DEAD-box helicase 17)
- DDX60L (DExD/H-box 60 like)
- TAPBP (TAP binding protein)
- ZMYND8 (zinc finger MYND-type containing 8)
- PGK1 (phosphoglycerate kinase 1)
- PDIA3 (protein disulfide isomerase family A member 3)
- SPIDR (scaffold protein involved in DNA repair)
- EIF4G3 (eukaryotic translation initiation factor 4 gamma 3)
- ATN1 (atrophin 1)
- WDR27 (WD repeat domain 27)
- BPTF (bromodomain PHD finger transcription factor)
- BIRC3 (baculoviral IAP repeat containing 3)
- PLEKHA4 (pleckstrin homology domain containing A4)
- PCBP2 (poly(rC) binding protein 2)
- HLA-A (major histocompatibility complex, class I, A)
- IFITM1 (interferon induced transmembrane protein 1)
- IFIT2 (interferon induced protein with tetratricopeptide repeats 2)
- SLCO4A1 (solute carrier organic anion transporter family member 4A1)
- ITGB4 (integrin subunit beta 4)
- BRD4 (bromodomain containing 4)
- HDLBP (high density lipoprotein binding protein)
- SYT1 (synaptotagmin 1)
- SETX (senataxin)
- PODXL (podocalyxin like)
- ACTN4 (actinin alpha 4)
- ZFP36L1 (ZFP36 like 1 zinc finger CCCH-type)
- TANC2 (tetratricopeptide repeat, ankyrin repeat and coiled-coil containing 2)
- LOXL2 (lysyl oxidase like 2)
- CUBN (cubilin)
- SMIM44 (small integral membrane protein 44)
- PRRC2B (proline rich coiled-coil 2B)
- NPAS2 (neuronal PAS domain protein 2)
- JUN (Jun proto-oncogene, AP-1 transcription factor subunit)
- ECE1 (endothelin converting enzyme 1)
- HSPG2 (heparan sulfate proteoglycan 2)
- NSD1 (nuclear receptor binding SET domain protein 1)
- EIF2AK2 (eukaryotic translation initiation factor 2 alpha kinase 2)
- TIMP1 (TIMP metallopeptidase inhibitor 1)
- H1-0 (H1.0 linker histone)
- EIF4G1 (eukaryotic translation initiation factor 4 gamma 1)
- TTC28 (tetratricopeptide repeat domain 28)
- ALDH7A1 (aldehyde dehydrogenase 7 family member A1)
- DPH6 (diphthamine biosynthesis 6)
- APP (amyloid beta precursor protein)
